Organism: Homo sapiens
Source: Enrichr library LINCS L1000 Chem Pert
Set type: genes differentially expressed after treatment with a drug or compound
Resource: https://clue.io/

Up-regulated or higher (35):
INF2, ING1, WASHC3, SFRP1, HAVCR1, ZNF365, DTNA, DNAJB4, KLRD1, CCDC144A, ARHGAP25, CIZ1, APEH, IMPG1, NPR2, NCR3, MAP2K2, KPNB1, GNL3L, IL16, NBR1, RENBP, IL21R, DAXX, AKT1,
SLC35F2, NRXN3, MEIS3P1, PKIG, CROCCP3, MTMR7, TMEM161A, CDKN2D, ASPN, KLHL35

Down-regulated or lower (22):
- GK2 (glycerol kinase 2)
- CASP3 (caspase 3)
- HDLBP (high density lipoprotein binding protein)
- ASGR2 (asialoglycoprotein receptor 2)
- ACSL5 (acyl-CoA synthetase long chain family member 5)
- APOE (apolipoprotein E)
- HSD17B12 (hydroxysteroid 17-beta dehydrogenase 12)
- CCDC33 (coiled-coil domain containing 33)
- TBC1D31 (TBC1 domain family member 31)
- RAB27A (RAB27A, member RAS oncogene family)
- FRZB (frizzled related protein)
- B9D2 (B9 domain containing 2)
- BLCAP (BLCAP apoptosis inducing factor)
- ELK1 (ETS transcription factor ELK1)
- BRCA2 (BRCA2 DNA repair associated)
- OXA1L (OXA1L mitochondrial inner membrane insertase)
- APBB2 (amyloid beta precursor protein binding family B member 2)
- WIPI1 (WD repeat domain, phosphoinositide interacting 1)
- APOC4 (apolipoprotein C4)
- CCDC40 (coiled-coil domain 40 molecular ruler complex subunit)
- HMOX2 (heme oxygenase 2)
- ARSD (arylsulfatase D)

Gene set: CPC020 VCAP 24H-pemoline-10.0
